Gene set: carbenoxolone-3353
Species: Homo sapiens
Database: Harmonizome dataset CMAP Signatures of Differentially Expressed Genes for Small Molecules
Set type: small molecule perturbation
Association: gene-small molecule associations by differential expression of gene following small molecule perturbation
Measurement: gene expression by microarray

Increased expression (100):
ABCC8 AHNAK2 APC ARFGEF2 ATF7IP ATN1 B9D2 BCL3 BMP1 C1orf54 CALML5 CAMK4 CARD9 CD48 CDA CEP41 CHRNB2 CILP CLEC4A CTNS DDR1-DT EFR3B ELSPBP1 ENTPD3 ERCC2
EXT1 FAXDC2 FBLN1 FBXO21 FCGR3B FGF2 FHL1 FKBP10 FLNC GAB1 GK3 GNA15 GNAT2 GRM6 GRM8 GRPR HAAO HDLBP HSF1 ICOSLG IL11 IL24 INHBA ITGAM KALRN
KRT15 LAMB4 LAX1 LHX3 LRCH4 MAFF MDM2 MED1 MRPS12 MYOF NAA80 NF2 NME5 NPHS2 OLFM1 OMG OR2F1 OR2H2 PDE3B PHF20L1 PLLP PMS2P3 POMT2 PRKACA RERE
RNF125 RRBP1 RUNX1T1 SAFB SELL SHOX2 SLC1A4 SLC43A1 SLC4A4 SOCS3 SORBS1 SSX1 STAB2 STX7 SVIL TFEB TGM2 TIMP3 TMEM259 TMEM63A VIPR2 WFDC2 WNT16 ZC3H13 ZFPM2

Decreased expression (99):
SYNC POLR1E FOXK2 SAYSD1 HOXC5 DNAL4 ANKRD13C-DT KCTD17 LHX1 HLA-DMB VPS33A GAMT GPATCH3 TYRP1 RIPK4 IRF6 EEF2KMT TBC1D2 SPANXC UPK3B ARMCX2 APLP1 ZBTB44 CRIP1 RAMP1
DCBLD2 EXO5 IL22 SPTBN2 CYP4F12 KCNN2 ZNF10 SYTL2 TEAD3 DGAT1 MALL EMID1 CLGN CD2AP UTP6 GNG3 MYOZ3 SPON2 FOSL1 H2AC16 H2AC13 CDKL3 MB GTF2A1 FRAT1
ZNF358 H2AC18 WDR6 UPK2 CCNK KLC2 GNG13 TRAPPC14 ATAT1 PAFAH1B2 FAM204A HSPA1L STIM1 MICAL1 RAB3D PLA2G3 TONSL THRAP3 C22orf46P RAD54L2 N4BP3 SPATA2L EXOC6B HIVEP3 SLC2A11
FGF23 STAG3 RAB30 BMP4 DOC2A RNF122 NLRX1 XAB2 TUBGCP5 CLIP4 NXPE3 ZNF16 PAIP2B B3GNT4 VIPR1 KIF13A DOK2 SPINK5 GPR19 SEMA4A FANCE WDR33 CAMK1D INHBE
